Organism: Homo sapiens
Source: Harmonizome dataset CM4AI KOLF21J CRISPRi Gene Perturbation Atlas
Set type: gene perturbation
Association: gene-gene perturbation associations by differential expression of gene A following perturbation of gene B
Measurement: gene expression by RNA-seq

Increased expression (260):
CHADL, SKOR1, COL8A2, SCNN1G, OPRL1, GABRA1, GABRA6, C11orf86, IRS4, SFTPD, ABCG5, ABCG4, DUSP10, SH2D7, SLC5A9, DUXB, PLIN1, SPINK4, NXPH3, TSGA13, TNNI2, CNTNAP4, RUNDC3A, ADTRP, APLN,
LCN15, FABP12, DPPA3, SMCO1, GRM6, WFDC13, R3HDML, RDH16, IRX5, ZNF396, IL17B, OXER1, KCNK15, PPP1R3C, PRSS21, ACRBP, C8orf74, S100A1, GRIN2C, CORO6, BMP5, CPLX4, CAND1, PRR29, LVRN,
PRDM1, CFAP53, PADI4, TNFRSF13B, SPMIP11, DERPC, CFAP65, PNMA8B, PTH1R, UNC93A, AVPR1A, MYH7, MGAT4D, DUSP9, SPRR2F, SPRR2G, FAM237B, DNAI7, CIMIP4, SPEGNB, LITAFD, DPEP2NB, LOC122526780, CENPVL1, LHFPL7,
TMEM225B, CFAP97D1, CFAP157, CALHM5, MYZAP, TMPRSS7, PCP4L1, TMEM235, LYSMD2, CLEC3A, ZBTB16, APC2, CAPN14, IZUMO1, ANGPT4, KLHL34, GPR4, NDRG1, NHLRC1, SCIMP, IMPG1, KCND1, F5, OR7D2, SDR16C5,
SHC4, CLEC17A, CLDN23, PRR4, FAM186A, ARHGEF38, LILRA5, GREM1, MORC1, LYPD8, FAM163A, GNMT, KLF9, CAMK2B, ADAM2, HPD, CALHM3, PRPH2, CTAGE9, CXCR2, GSTT2B, DUSP26, MOBP, EBF4, GFI1B,
NIM1K, KLK5, SLC14A2, EXTL1, ZNRF2, APOC2, CCDC27, ILDR2, CHRNA9, SVOP, CHIT1, CD200R1, PRR35, SPEF1, AICDA, TG, TEX12, ACSBG2, PROK1, VWF, CT45A10, DMRT3, MUC19, AGAP2, TEKT2,
PPP1R14C, HTR1B, KLK12, ARL9, OR14A16, SMPD1, SUN3, POU3F2, PLA2G2A, AMER2, NAT16, PPEF2, CNR2, TGM1, HHIPL1, GCM2, ZNF534, ZFP92, NPAS4, PATE1, CCDC78, SMPD3, SERPINB8, MAPK11, NCR3LG1,
GOLGA8H, CALY, SPTA1, PHOSPHO1, ZNF835, PRSS54, SLC51B, SPNS3, BMX, CD86, PTGDS, POU4F1, RTN4RL1, CENPX, GID8, ZNF853, PTGER3, SEMA6C, ZPLD1, ZNF684, COX5A, DUSP28, KCNJ13, ACP1, CANT1,
DEF6, KIF4A, NDUFA7, YBX3, BRAT1, MYEF2, TBK1, RGPD6, RPS21-DT, APBB3, MRPL12, CSF1, SNX17, ATP5MC3, DPH2, TSG101, PPIE, TF, SPATA2, NEK2, BTBD19, GINS2, RMI2, ORMDL1, MT1H,
MFHAS1, STMND1, SCT, LSMEM1, RBM15, TXNDC17, MRPL11, HPS1, RNF138, NAAA, LRRC40, OARD1, PLXNA1, SMAD7, RCN2, ZNF221, HTRA3, SULT1C2, HNRNPA0, LIN54, NAMPT, MFSD6, SLC71A1, MISO1, HESX1,
TENT4A, SPSB2, CPNE8, FBXO7, AGPAT1, PTPRN, GNPDA2, DMAC1, MED26, SMIM8

Decreased expression (140):
CATSPERT, MANSC4, SLC39A4, GSG1, ZSCAN20, FAM229A, ABHD15, B3GNT9, TIE1, FGF4, ISLR2, DCST2, NRG4, MEIOB, PROB1, REEP1, VSTM2L, CCDC68, JHY, DHFR2, CFAP91, SPACDR, GSG1L, SHROOM1, REP15,
GLIPR1L1, TACSTD2, MFSD2B, CFAP99, TNFSF13B, CCDC110, SCN2A, HGF, CTCFL, CERS3, MEIS1, ALDH3B1, C11orf91, P2RY11, UPK1A, LIME1, BHMT, MAP1LC3B2, FLRT1, PLAC8, PATL2, ACSS1, GDPD4, PLAC1, GADD45B,
ABCB5, PDK2, DHRS12, ARID5A, NECAB1, C2orf81, C5orf58, MED4, WBP11, THOC3, NCLN, ELOF1, GALNT16, LAYN, XPNPEP3, SLC16A9, UQCR10, GRK4, RAD54L, SMARCA1, TVP23A, NES, B4GALT3, RUNX1, ACSS3,
THNSL1, SMYD4, FAM13A, CNOT2, SLFN5, ZBTB12, EHD2, SMAD1, ZNF83, LIN28B, TRIM72, WFDC1, CFAP58, SLC25A20, FAM194C, ZNF600, TCL1B, PCDH11X, TBX6, AHNAK, PPP4R3B, SNRPC, USP33, JAG2, ERI2,
RIPK1, DAZL, PCMTD1, POLA1, MCRS1, SRGAP2C, CDS2, EBNA1BP2, POLR1D, PRKG1, MTFR1L, RHBDF2, AMDHD2, CEBPG, ZC4H2, CCDC112, RHBDL3, METTL8, IL15, FHIT, TRAPPC8, CERS1, FASN, ST14, MAGED1,
SH3GL3, HECW1, MAP2K6, PEX14, VAMP7, DLG4, ZNF207, MSN, HDAC4, FAM217B, CHEK2, TBC1D5, KCNG3, RPS17, USP32

Gene list: POU6F1
POU class 6 homeobox 1.  (NCBI Entrez Gene Database, 5463)
